Organism: Homo sapiens
Source: Enrichr library HDSigDB Human 2021
Set type: gene signatures collected for Huntington's disease research
Resource: https://www.hdinhd.org/

Genes (189):
ACTL6B, ACTN1, ACTN2, ACTR3B, ADAMTS3, ADD2, ADORA2A, ANO3, AP1S1, ARHGEF9, ARPP19, ATP2A2, ATP2B1, ATP2B2, BCL11A, BCL11B, BCR, BTBD8, BUB1B-PAK6, CA12, CACNA2D3, CACNB2, CACNG3, CALB1, CALM3,
CAMK2B, CAMKK2, CAMKV, CAMTA1, CAP2, CCDC88C, CDR1, CHMP3, CHST15, CNKSR2, CNR1, COCH, CRYM, CYP46A1, DACH1, DCLK1, DDN, DGKB, DGKI, DIAPH2, DIRAS2, DKK3, DMTN, DPY19L2, DPY19L2P1,
DPY19L2P2, DRD1, DRD2, EEF1A2, EGR3, EGR4, EML1, ENC1, ENTPD3, EPHB6, EXTL2, EYA1, FAM149A, FGF13, FGF14, FKBP1A, FKBP1B, FKBP1C, FOXP1, FXYD7, GABRA5, GABRB3, GABRD, GABRG2, GLRB,
GNAL, GNAO1, GNG7, GPR6, GPR88, GRM5, GUCY1A1, GUCY1B1, HLF, HPCA, HPRT1, HSPH1, HTR2C, IDS, INPP5A, ITFG1, ITGB1BP1, ITPKA, ITPR1, JPH3, KCNAB1, KCND2, KCNIP2, KCNK1, KCNQ2,
LAMP5, LDB2, LMO7, LPL, LRPAP1, MAN1A1, MAP2, MAP2K1, MAPK1, MCTP1, MDH1, ME3, MMD, MME, MN1, MPPE1, MSANTD3-TMEFF1, MYT1L, NBEA, NCDN, NEFL, NEFM, NELL2, NETO2, NMNAT2,
NRGN, NSG1, NSG2, PAIP1, PAK6, PCP4, PCSK2, PDE10A, PDE1B, PDP1, PDYN, PDZD2, PEG10, PHACTR1, PHYHIP, PI4KA, PKP4, PLCB1, PLK2, PPP1R1A, PPP1R7, PPP3CA, PPP3R1, PRKAG2, PRKAR2B,
PRKCB, PRMT8, RAP1GAP, RASGRP1, RASGRP2, RBFOX1, RGS14, RGS2, RGS4, RGS9, RIT2, RNF103-CHMP3, RTN2, RYR2, SCN3B, SH3GL2, SNAP25, SNN, SORBS2, SPECC1L, SSX2IP, ST8SIA3, SYN2, SYT5, TAC1,
TCAF1, TESC, THY1, TMEFF1, TMEM158, TMEM45A, TOMM70, TPBG, TSPAN13, TUSC3, VDAC1, WASF1, YPEL1, YWHAZ

Gene list: Genes Down-Regulated In HD Grade 1 Markers In Human Caudate Nucleus (HG-U133A) GSE3790
Study: GSE3790
